Aspirin_MIA PaCa-2
Homo sapiens, Harmonizome dataset Tahoe Therapeutics Tahoe 100M Perturbation Atlas

Aspirin perturbation in MIA PaCa-2 cell line (Tahoe Therapeutics)

Set type: drug perturbation
Association: gene-drug perturbation associations by differential expression of gene following drug perturbation
Measurement: gene expression by RNA-seq

Increased expression (100):
HSP90B1, HSPA5, NPM1, DST, TMSB4X, CANX, ERRFI1, MYOF, CALR, DYNC1H1, SMG1, PTMA, EEF1A1, DLG1, EFNA5, FTH1, HSP90AB1, EPHA4, TNS3, APP, TRIO, AHNAK, CD44, MACF1, HNRNPU,
OGA, SET, RASSF8, HSPA8, HDLBP, KDM3A, EHBP1, ZDHHC14, TTC3, PIAS2, EEF2, SPAG9, SEMA3A, PDIA6, FNIP1, EPB41, GNPDA1, KCNMA1, HDAC9, ITPR3, PTPRF, AHNAK2, DNAJC5, ESYT2, OGT,
LYST, LRPPRC, ARHGAP5, CSMD3, P4HB, BHLHE40, CAMTA1, HNRNPC, SPTAN1, CLIP2, FXR1, CNOT1, PICALM, PIK3C2A, PUM2, CADM2, UBR4, MBNL2, SFTPA2, RPL3, BZW1, SEMA3C, RSL1D1, EIF4A2, VEGFA,
PATJ, TPM3, DOCK11, ARIH1, EIF4H, AEBP2, LPP, HOOK2, RPL4, UBR5, CKAP5, P4HA1, HERC4, GIGYF2, RPS27A, ANKRD11, WDR43, EIF3A, VCL, MARCHF6, STAG2, CTNNA1, COPA, UBAP2L, LRRC49

Decreased expression (100):
GAPDH, MT2A, VIM, TMSB10, MT1X, MT1E, GPRC5A, TM4SF1, TXNRD1, FTL, HSP90AA1, PSD3, ACTG1, KMT2E, HMGA1, ASAP1, LOC112694756, SERPINE1, RPL35A, SRGN, RPS19, TNFRSF6B, ANGPTL4, GCLM, AREG,
IGF2BP3, FOSL1, EMP1, RTN4, RPS8, PTPN12, TNFRSF10D, S100A6, PRDX1, RPLP1, S100A10, ITGB1, EGR1, SLC20A1, RPS6, RPL5, RPLP2, PHLDA1, YBX3, ZMYND8, SPRY4, RPS23, BIRC3, IFITM1, EIF5B,
RPL23, KTN1, TIMP1, S100A11, SHC1, RBM25, NUCKS1, TMEM41B, RAI1, RPL32, CDCP1, RPL19, ZFP36L1, BMERB1, PHLDB2, WWTR1, LGALS1, VMP1, RPL36, DNTTIP1, HELZ2, SMC4, RPS15, PTP4A2, RPL8,
RPL35, ATP2B4, ERBIN, EIF4A1, SPRED2, PKM, BPTF, RABGEF1, FERMT1, EREG, PFN1, PRKRIP1, TAPBP, RPS4X, WARS1, MYADM, SERPINA3, MYL12B, ERCC1, GPAT3, RPL28, IFI6, SVIL, NT5E, RPS10
